Gene list: CPC001 HCC515 6H-ag 592-10.0
Species: Homo sapiens
Database: Enrichr library LINCS L1000 Chem Pert
Set type: genes differentially expressed after treatment with a drug or compound
Resource: https://clue.io/

Up-regulated or higher (85):
- AASS (aminoadipate-semialdehyde synthase)
- ABCB6 (ATP binding cassette subfamily B member 6 (LAN blood group))
- ADCY2 (adenylate cyclase 2)
- ADD3 (adducin 3)
- ADRA1A (adrenoceptor alpha 1A)
- AFG3L2 (AFG3 like matrix AAA peptidase subunit 2)
- AGXT (alanine--glyoxylate aminotransferase)
- AHNAK (AHNAK nucleoprotein)
- ALOX5AP (arachidonate 5-lipoxygenase activating protein)
- ANK2 (ankyrin 2)
- ANXA11 (annexin A11)
- AP3S2 (adaptor related protein complex 3 subunit sigma 2)
- APEH (acylaminoacyl-peptide hydrolase)
- AQP1 (aquaporin 1 (Colton blood group))
- ARID5B (AT-rich interaction domain 5B)
- ARMH3 (armadillo like helical domain containing 3)
- ARPC2 (actin related protein 2/3 complex subunit 2)
- ARRB2 (arrestin beta 2)
- ASIC2 (acid sensing ion channel subunit 2)
- ASPN (asporin)
- ATG9A (autophagy related 9A)
- ATP11A (ATPase phospholipid transporting 11A)
- ATP5MG (ATP synthase membrane subunit g)
- BBS4 (Bardet-Biedl syndrome 4)
- BCKDK (branched chain keto acid dehydrogenase kinase)
- BCL10 (BCL10 immune signaling adaptor)
- BTD (biotinidase)
- CBFA2T2 (CBFA2/RUNX1 partner transcriptional co-repressor 2)
- CCL25 (C-C motif chemokine ligand 25)
- CD4 (CD4 molecule)
- CEP76 (centrosomal protein 76)
- CERS4 (ceramide synthase 4)
- CGGBP1 (CGG triplet repeat binding protein 1)
- CLCNKB (chloride voltage-gated channel Kb)
- CLDN7 (claudin 7)
- COL4A3 (collagen type IV alpha 3 chain)
- CPD (carboxypeptidase D)
- CPSF7 (cleavage and polyadenylation specific factor 7)
- CYP4A11 (cytochrome P450 family 4 subfamily A member 11)
- DBH (dopamine beta-hydroxylase)
- DCUN1D4 (defective in cullin neddylation 1 domain containing 4)
- DMP1 (dentin matrix acidic phosphoprotein 1)
- DSG2 (desmoglein 2)
- EIF3M (eukaryotic translation initiation factor 3 subunit M)
- EMC7 (ER membrane protein complex subunit 7)
- ERAP1 (endoplasmic reticulum aminopeptidase 1)
- FLJ42627 (uncharacterized LOC645644)
- GAPDH (glyceraldehyde-3-phosphate dehydrogenase)
- GLP2R (glucagon like peptide 2 receptor)
- GNAI3 (G protein subunit alpha i3)
- GNL3L (G protein nucleolar 3 like)
- GP2 (glycoprotein 2)
- GRN (granulin precursor)
- GTF2H2B (general transcription factor IIH subunit 2B (pseudogene))
- GTF2H3 (general transcription factor IIH subunit 3)
- HNRNPA3 (heterogeneous nuclear ribonucleoprotein A3)
- HOXA11 (homeobox A11)
- HTATSF1 (HIV-1 Tat specific factor 1)
- IL16 (interleukin 16)
- IPO7 (importin 7)
- JPT2 (Jupiter microtubule associated homolog 2)
- LAMB4 (laminin subunit beta 4)
- MFNG (MFNG O-fucosylpeptide 3-beta-N-acetylglucosaminyltransferase)
- NFATC3 (nuclear factor of activated T cells 3)
- NPHP4 (nephrocystin 4)
- NPTN (neuroplastin)
- NVL (nuclear VCP like)
- PAX4 (paired box 4)
- PHKB (phosphorylase kinase regulatory subunit beta)
- PLCE1 (phospholipase C epsilon 1)
- PTK2B (protein tyrosine kinase 2 beta)
- RAC2 (Rac family small GTPase 2)
- RAD9A (RAD9 checkpoint clamp component A)
- RAP1GAP (RAP1 GTPase activating protein)
- SLC27A3 (solute carrier family 27 member 3)
- SPR (sepiapterin reductase)
- STAMBP (STAM binding protein)
- STIMATE (STIM activating enhancer)
- TAFAZZIN (tafazzin, phospholipid-lysophospholipid transacylase)
- TLCD3A (TLC domain containing 3A)
- TNFRSF21 (TNF receptor superfamily member 21)
- TRIM13 (tripartite motif containing 13)
- UBQLN2 (ubiquilin 2)
- WASHC3 (WASH complex subunit 3)
- XBP1 (X-box binding protein 1)

Down-regulated or lower (69):
SBSPON, G6PC2, CTSE, CAPN1, MVB12B, MYO9B, FFAR2, MTMR7, ATP2A3, TGM1, ETHE1, RREB1, ARL4C, DLGAP1, IFT122, SIKE1, ITGB5, IDH1, ALDOA, KDELR2, PPP1R14B, NQO2, ATP8B2, VIPAS39, NUDT7,
NPEPL1, B3GAT3, EIF3H, SLC3A2, C1orf54, HTR3A, TMT1A, CD68, PRPF18, RPL18, KRT31, SPINK2, HNF4A, PLXNA1, ANGPT2, AP2B1, ASAP3, HLTF, AKIRIN2-AS1, SLC26A1, ASMTL-AS1, REEP4, LAMB4, ZNF512B, IDH2,
CYP51A1, CACNA1A, TGFB2, OPRM1, CD84, GATA3, ITGB4, EPRS1, CYP2A7, NALF2, DYNC1LI2, CDC14B, SSTR3, ETNK1, AKAP13, ALG6, CLEC1B, PDIA5, HLF
